Organism: Homo sapiens
Source: Enrichr library LINCS L1000 Chem Pert
Set type: genes differentially expressed after treatment with a drug or compound
Resource: https://clue.io/

Up-regulated or higher (66):
MISP, ELAVL2, DYNLL1, SLC5A6, MAP7D1, STXBP1, PAF1, ARL4A, CD80, TIPARP, H2BC8, RASGRF1, ENC1, CCDC15, CASP10, APOE, ITGA8, HLA-DMA, SUGCT, DGCR6L, CNOT4, ABHD2, ELOVL6, GFAP, NR1H2,
PKP3, DDIT4, CACNB1, ASCL1, TCERG1, EAPP, ACKR4, ANKRD12, PSMB10, ASB4, HTR5A, CASKIN2, CD81, RASA1, ACOX3, NOL3, BTF3P11, FASTKD2, DR1, SLC25A46, CCDC177, TATDN2, EP300, FERMT2, CLN3,
EDA, CREB1, RAC2, KBTBD11, GNG5, COPS7B, FAM163A, CCDC144A, BMP7, APOC1, AKAP13, GNL3L, CRYZ, ITGB4, CCDC85B, CD47

Down-regulated or lower (45):
- COA1 (cytochrome c oxidase assembly factor 1)
- ZNF79 (zinc finger protein 79)
- EED (embryonic ectoderm development)
- NR0B1 (nuclear receptor subfamily 0 group B member 1)
- CD7 (CD7 molecule)
- IDUA (alpha-L-iduronidase)
- DPF2 (double PHD fingers 2)
- ATP6V1D (ATPase H+ transporting V1 subunit D)
- TSPAN4 (tetraspanin 4)
- HUS1 (HUS1 checkpoint clamp component)
- ZMIZ1 (zinc finger MIZ-type containing 1)
- ANKRA2 (ankyrin repeat family A member 2)
- IL27RA (interleukin 27 receptor subunit alpha)
- GATA1 (GATA binding protein 1)
- SMC4 (structural maintenance of chromosomes 4)
- ZNF783 (zinc finger protein 783)
- GFI1B (growth factor independent 1B transcriptional repressor)
- MICALL1 (MICAL like 1)
- ZNHIT3 (zinc finger HIT-type containing 3)
- DLD (dihydrolipoamide dehydrogenase)
- STAT5B (signal transducer and activator of transcription 5B)
- KXD1 (KxDL motif containing 1)
- OXCT1 (3-oxoacid CoA-transferase 1)
- ZNHIT2 (zinc finger HIT-type containing 2)
- RFC2 (replication factor C subunit 2)
- COX7C (cytochrome c oxidase subunit 7C)
- ZNHIT6 (zinc finger HIT-type containing 6)
- ZNF787 (zinc finger protein 787)
- IRF5 (interferon regulatory factor 5)
- KIF14 (kinesin family member 14)
- PROS1 (protein S)
- CPA2 (carboxypeptidase A2)
- CIAO3 (cytosolic iron-sulfur assembly component 3)
- ZSCAN18 (zinc finger and SCAN domain containing 18)
- KCNQ2 (potassium voltage-gated channel subfamily Q member 2)
- BTD (biotinidase)
- IGHM (immunoglobulin heavy constant mu)
- CEP104 (centrosomal protein 104)
- CDK7 (cyclin dependent kinase 7)
- BAZ2A (bromodomain adjacent to zinc finger domain 2A)
- ZSCAN2 (zinc finger and SCAN domain containing 2)
- DEGS1 (delta 4-desaturase, sphingolipid 1)
- HSPH1 (heat shock protein family H (Hsp110) member 1)
- ZSCAN5A (zinc finger and SCAN domain containing 5A)
- ZNF862 (zinc finger protein 862)

Gene list: CPC011 A549 24H-mosapride-10.0
